EHMT2_KD_GSE34925_693_human_MDA-MB231 cells
Homo sapiens, Harmonizome dataset GEO Signatures of Differentially Expressed Genes for Gene Perturbations

Study: GSE34925
Link: http://www.ncbi.nlm.nih.gov/geo/query/acc.cgi?acc=GSE34925
Set type: gene perturbation
Association: gene-gene associations by differential expression of gene A following perturbation of gene B
Measurement: gene expression by microarray

Increased expression (241):
DIO2, CDK15, MAGEC2, KLRC4-KLRK1, ENPP2, EFCAB11, PTPRR, CXCR3, SCG2, PMPCB, LYPD3, WDR7, SOCS2, PLBD2, OLFML3, KLRC3, OR6B2, LITAF, SH2D1B, ICOS, UBE2L3, MRPL42, HCAR1, HBD, GYPC,
CATSPERD, MAD1L1, ART3, SLCO4A1, GPR31, PTPN11, LIPE, ZNF717, ADGRG1, ECM2, SSX6P, FST, SMYD2, GPHA2, SPP1, GPN3, VMA22, H4C13, PBX1, PDK4, MPZL2, TNFSF4, PECAM1, ADRA2B, CYP1B1,
SLC29A1, FMO3, TSLIG3A, SH3BP5, FNDC7, NTF3, SP4, TYW3, ABCC3, TMX4, CDH1, ISCA2, COL15A1, TPTE2P6, CRB3, SSX8P, SLC26A5, PARP9, SUN1, SLC7A8, PAN2, IQGAP1, RTL3, PRKN, NQO1,
SERINC3, TMT1A, LGALS14, RBM47, EPHA10, CEMIP2, ACTB, VPS35, RPLP0, LRRC36, GRIN2A, BRAF, NIN, FBH1, SSX1, CDH23, FTH1, TNS4, ALDH2, SIRPB1, ANKRD30B, MYO1E, HTR1E, LINS1, VCAM1,
NFRKB, TMED8, ZNF641, GAB4, UCA1, ESYT2, RFPL2, TBL1X, IL7R, B3GALT5, MPP4, CYP20A1, TRIM61, GPR162, IGLV6-57, ZNF91, ATXN3L, MN1, AGO3, SLC67A1, KDM5D, KLRC4, KXD1, ERMP1, ACTBL2,
SERPINB3, LRRCC1, TM4SF18, ARHGAP15, F2RL2, MYO3B, STAT2, OGN, DMBT1, ITGB4, MMP13, TRAPPC1, ARHGAP18, CYP4X1, MLLT1, MRPL33, LINC00518, CDH5, CXCL11, AOAH, CLU, FYB1, S100A4, A4GALT, ANO5,
GUCD1, TFPI2, F13A1, MYLK, GLDN, HHIPL1, CEACAM1, FNDC5, SELENBP1, IDO1, LOC101927181, POLR2L, LAMA5, CEACAM4, POGLUT1, ZNF737, IMPACT, TLR4, PTGS1, GJA5, TMEM40, AMTN, LACC1, PGAP3, HAPLN1,
FLJ34521, PSMG1, PARP12, ORM1, MGAM, CHRNA3, MPG, MIR301A, LOC441956, LAIR1, DENR, PDE7B, HTRA1, CCDC14, CITED2, ALKBH4, CELF5, DPPA4, S1PR5, MAGEA8, LRRC34, ZNF625, MRPL18, SNORA46, LMTK2,
CYTIP, INHBB, ZNF506, SULT6B1, MGP, ABCA3, CPXM1, TUBB, PTGES, FAM228A, SLC41A1, LMTK1, TCN1, FBP1, SLC39A6, POLR2H, DNAH2, SACK1A, FHDC1, CD209, PRODH2, OR9G4, HAPLN2, STRA6, SLC5A10,
KCNA7, CALHM5, TNFSF18, LINC00474, ELF3, SLC44A1, POGLUT3, STEAP4, RALBP1, NUP93, PODNL1, AAMP, KDM4D, CALHM3, CXCL10, PHC2

Decreased expression (242):
ZMYM5 RIMS1 MDFI DDX5 FBXL16 RBMY2EP NEGR1 LOC731157 RASGRP3 ITGA2 GPR132 ASCC2 FRAS1 NUPR1 BLCAP MAF1 SH2D3A CPEB4 ZFY SYNJ1 ERCC6L CCDC68 SLC7A1 DENND5B CLIC2
ARHGAP24 FAM167B AKR1C1 CXCL2 YY1 MS4A15 CYSTM1 HAO1 IL24 MIR100 CST1 PARM1 ATP6V0D2 VAV1 ZNF467 SNORD14C SNORA23 FLJ36000 ACTR6 SH3TC1 RAP1GAP2 PRR16 IDI1 ZNF726 MTMR6
HDAC9 KCNJ2 ALOX12B IFI16 KDM6A CSF2 PHF12 DDX3X SERPINB2 ZNF204P BACH1 MAP4 KDR BLID ANK2 ARL2BP SNORD95 PAX9 IKZF3 ARMC7 MINAR1 PIKFYVE EPX KRT7 GHR
ASNS EHMT2 ZNF205 ACYP2 KDM7A EEF1A1 ARRB1 SAA2 CHPT1 ZAP70 HID1 GMPR2 POU2F2 RNF166 OR6N1 BLOC1S6 CES1 GARNL3 SLFN5 KRT73 USP4 NKX2-1 LOC100131497 TMPRSS6 HHIP
BAGE5 ARMCX3 DNAJC28 DNAH12 PLA2G15 GRAMD2B PRDM1 BCHE NR3C2 S100A11 LUM BICDL2 GDF10 INSIG1 ING5 RSPRY1 CXCL16 SLCO1B7 SAMD12 SAT1 ZDHHC9 PGM5 USP13 MIR196A2 ALDOC
CNOT7 LDB2 ARHGAP10 SCD LAMP3 BIRC3 RPPH1 RASAL3 TMEM156 LCN2 SIRT6 STARD4 ATF7IP2 ST8SIA4 ZNF813 PZP EMP2 LOX CDR1 GKN1 MPRIP LOC100508226 TNFSF15 CHRDL2 POP7
MAPT TMEM121 PHF5A RPL6 GAS6-AS1 GJA1 ZNF697 SLCO4C1 PDE3B SLC2A1 CCDC154 LINC00303 EGR1 MEF2C MIA2 PLPPR2 ZNF474 SNX24 TMEM154 MC5R HOMER2 POMP GPC4 TTC1 ITGB8
RNF152 SNORD14E SEL1L3 C10orf67 SC5D TTC28 C3 CTH SHANK2 SAA1 RNU5A-1 NBL1 EDN1 RPL8 HES7 PLCB4 CREBRF SLC16A7 CHIAP2 ANKFN1 CCDC6 CDH10 TAS2R42 KIF16B ARHGAP44
FNDC9 MAP2K3 PTPRK GPR50 CGAS VIPR2 TNIP1 ITGA8 SNAP91 ARRB2 GIGYF2 ADAMTS1 WDSUB1 ZNF804A RFX1 BEX3 SAA4 SCG5 CLEC6A SQLE LEF1 DUSP10 ETV6 GPR65 HMGCS1
USP18 FLJ27255 DPEP2 OK/SW-CL.58 ZBTB2 CYFIP2 ZCCHC12 SAMD5 CYTH4 CNNM1 TTLL11 SLC6A7 TMEM171 TKTL1 ANK3 TC2N NLGN3
